Set: Procaterol
Species: Homo sapiens
Database: Enrichr library LINCS L1000 Chem Pert Consensus Sigs
Set type: genes differentially expressed after treatment with a drug or compound
Resource: https://maayanlab.cloud/sigcom-lincs/#/Download

Up-regulated or higher (246):
RPIA, MGP, TYMS, AKR1C2, ADIRF, PRDX2, ZKSCAN7, PDGFC, RRS1, RAD23B, NUDT11, PDLIM3, FEN1, WNT5A, TGFB3, ASPH, DCLK1, FAP, CP, NAV3, CYP26B1, CLC, LGR4, LTF, USO1,
LY6E, POSTN, EML3, AKR1C1, DNAJB14, MCM6, HEY1, CXCL12, SAMSN1, G0S2, PCSK1, MPO, TFPI2, CHRDL1, TOR1A, LARP4, CCL19, PHTF2, QPCT, SLC3A1, TMEM158, ARL5A, TSPAN13, SLC4A4, SORBS1,
ANXA10, KMO, ITM2A, DUSP4, DBF4, ALDH1A3, EED, CPE, RAB13, GYG2, ZNF432, MAFB, TCN1, CEP76, PCNA, TOMM70, C1R, SMC1A, POLE2, AKAP7, FGF13, PRKACB, NFIB, SLC26A2, ACSL1,
CDKN2C, MFAP3L, PLIN2, ZBTB20, ELF5, RARRES2, GGCT, DUSP6, GALNT1, NNMT, SEH1L, HS3ST1, KCNE4, VCAM1, TSPYL5, FASTKD3, IRS1, TSPAN7, ABCA8, AZGP1, CYP1B1, RRM2, OLFML3, SSBP2, DCN,
UTP3, TARDBP, C7, DEFA4, PIK3R1, BMI1, SLC37A4, HOXA5, AADAC, NPY1R, UGT2B28, RGS2, DBI, TMX4, AEBP1, HOXC6, CD200, PTPN3, SCG2, FBXO3, LTBP3, SPARCL1, CD36, MAGEB2, SLC20A1,
PDLIM5, ELANE, ECM2, CHL1, CHST2, ABCB6, IGFBP5, SETD6, APOD, CLEC11A, PTGER3, LUM, GAS1, MTHFD1, APMAP, COL5A2, HELLS, PLAAT4, S100A8, HMGN5, NID2, EIF1AX, MINPP1, CACNA1A, CST7,
AKR1C3, NOTCH2, DNAJA3, SYNE1, SLC5A6, MMP9, ZFPM2, TRIM9, LCMT2, RESF1, COL3A1, RUFY3, PURA, TOB1, SYNM, KCNS3, CPB1, ZNF329, SLC30A1, KIF20A, C2CD2, GNG11, STEAP3, CBR4, SERPINE2,
MAT2A, IGF1, EREG, FANCL, PPP2R1B, LAMB1, RBP1, ARG1, GRIA2, LONP2, AOX1, ZIC1, RHOBTB3, ID4, GLDC, NR2F1, NRIP1, PSD3, ASPN, FAM3C, DUSP2, POLG2, ADGRG2, SLC6A15, TNC,
CCL8, EZH2, HSD11B1, DACT1, TFPI, VCAN, HPGD, SHQ1, PDE10A, CCL4, CDC7, NEIL3, LEF1, SPON1, COL6A2, AGT, MPPED2, UBL3, TNFAIP6, CCL2, SNX10, SOCS5, OLFM1, CBX6, TMEM100,
DDX46, PNN, TENT5A, PTGIS, GPM6B, TXNDC9, ATP5ME, ENPEP, RRAGA, TDO2, MRPL19, SORL1, DMD, ECHDC2, CCNF, DLD, ARHGEF9, SLC39A6, GRB14, BCHE, CA2

Down-regulated or lower (248):
CNN2, ARG2, SELE, GSTM3, PIGR, SLC7A1, ILK, CASP10, ABLIM1, CD37, EPS8L3, NKX2-1, NUPR1, SPRR1A, SLC7A7, SLC12A2, CFDP1, JUN, CCN2, KRT6A, KLF4, HSD17B7, MUC4, KDM5D, RASSF2,
TCEA1, CEACAM7, FAR2, LDLR, DDIT3, FLI1, MMP3, RNASET2, TNIP1, ACAT2, ZNF395, VCL, KRT6B, FST, PDK1, SLC27A3, HK2, NPC1, JAM2, P2RX4, EIF1AY, JCHAIN, TACC1, TUFT1, SPRR3,
STATH, PI3, F3, ALDH2, MAPKAPK2, HMGCS1, ACKR3, STX3, RRAS2, CD55, FDPS, GSTP1, KLK10, CORO1A, CTSS, BNIP3, KCNJ2, IFI27, PPP1R15A, RIPOR2, ENO2, SCGB1A1, IGF2BP3, OLFML2A, DLK1,
TERT, CD300A, ALDOC, LTB, NEDD9, IL1RN, RGCC, CORO1C, F2RL1, CDKN1A, TNFSF10, ADA2, ETS2, SMCO4, DMBT1, TKT, GPA33, DHCR7, TXNIP, ARHGEF18, KDM3A, ALCAM, LITAF, SDC4, CXADR,
CYP51A1, NDRG1, ABHD4, DKK3, SLC67A1, PRSS8, PLAU, MYH11, RAB11FIP1, LAMC2, IRF6, CD52, HMOX1, DHCR24, PIP5K1B, CLIC5, TRIM29, SELPLG, CEBPG, TMC5, SSR3, SPRR1B, RPS4Y1, ANXA3, DDX3Y,
MMP12, GAS6, MYO1D, EPHA2, CAPG, ADGRE5, SLC17A5, SEMA3B, PTHLH, NCF4, HSPA2, CADM1, TRIM16, FOLR1, EZR, FGFBP1, TRAM1, CHST15, KLF3, JPT2, OPTN, GPRC5A, PTPRO, TPM4, DNAJC6,
PEA15, ACTG2, MX1, IL32, SLC16A1, S100A2, LEFTY1, P4HA1, USP9Y, UPP1, MAB21L2, EDN3, SAT1, CAPNS1, KRT13, TMEM140, FGFR3, KRT14, ADM, NPC2, CEBPD, SFTPC, ALDH1A1, DRAM1, SLC7A11,
MME, EIF4EBP1, PYCARD, TGFBR2, FBN2, IFT57, DENND3, ISG20, DENND5A, RELB, HLA-DQA1, IL1R2, PDZK1IP1, LTBP2, DHRS9, NCF2, ANO10, PHACTR4, GNA13, TRIB3, IFITM1, EFNA1, EGFR, COL9A2, SQLE,
ITGA6, MSMO1, MS4A1, ATF3, RAB32, INSIG1, SQSTM1, SEL1L3, SFTPD, DUOX2, WFDC2, FRMD4B, CD9, CSTB, KLF6, DNAJB2, SCD, GATA6, TG, RALB, KRT5, MVP, SLC2A1, MBOAT7, ZFP36,
COG7, ZFP36L2, GDE1, CLTB, FAM171A1, LSS, MMP10, LGALS4, KRT17, LAMP3, PALLD, LY96, ALDH3B1, ZYX, RPS6KA2, NEBL, CD48, TSPAN1, TRAK1, LST1, GPX2, TAGLN2, SIK1
